Organism: Homo sapiens
Source: Enrichr library LINCS L1000 Chem Pert
Set type: genes differentially expressed after treatment with a drug or compound
Resource: https://clue.io/

Up-regulated or higher (47):
- AREG (amphiregulin)
- ASNS (asparagine synthetase (glutamine-hydrolyzing))
- BCL11A (BCL11 transcription factor A)
- CCNG2 (cyclin G2)
- CDKN1C (cyclin dependent kinase inhibitor 1C)
- CEACAM6 (CEA cell adhesion molecule 6)
- CHAC1 (ChaC glutathione specific gamma-glutamylcyclotransferase 1)
- CKS2 (CDC28 protein kinase regulatory subunit 2)
- CXADR (CXADR cell adhesion molecule)
- CXCL14 (C-X-C motif chemokine ligand 14)
- DACH1 (dachshund family transcription factor 1)
- DDIT4 (DNA damage inducible transcript 4)
- ENC1 (ectodermal-neural cortex 1)
- EPCAM (epithelial cell adhesion molecule)
- F2RL1 (F2R like trypsin receptor 1)
- FKBP14 (FKBP prolyl isomerase 14)
- GPM6B (glycoprotein M6B)
- GSTM3 (glutathione S-transferase mu 3)
- IRF7 (interferon regulatory factor 7)
- LGALS4 (galectin 4)
- MLF1 (myeloid leukemia factor 1)
- NES (nestin)
- NNMT (nicotinamide N-methyltransferase)
- PFN2 (profilin 2)
- PLOD2 (procollagen-lysine,2-oxoglutarate 5-dioxygenase 2)
- PMAIP1 (phorbol-12-myristate-13-acetate-induced protein 1)
- PSAT1 (phosphoserine aminotransferase 1)
- PTX3 (pentraxin 3)
- RAB11FIP1 (RAB11 family interacting protein 1)
- SCGB2A2 (secretoglobin family 2A member 2)
- SH3BP4 (SH3 domain binding protein 4)
- SKAP2 (src kinase associated phosphoprotein 2)
- SLC38A1 (solute carrier family 38 member 1)
- SOX9 (SRY-box transcription factor 9)
- SST (somatostatin)
- STC2 (stanniocalcin 2)
- STXBP2 (syntaxin binding protein 2)
- TM4SF1 (transmembrane 4 L six family member 1)
- TSC22D3 (TSC22 domain family member 3)
- TSPAN8 (tetraspanin 8)
- TUFT1 (tuftelin 1)
- TXNIP (thioredoxin interacting protein)
- UGCG (UDP-glucose ceramide glucosyltransferase)
- VIM (vimentin)
- XIST (X inactive specific transcript)
- ZBTB38 (zinc finger and BTB domain containing 38)
- ZNF589 (zinc finger protein 589)

Down-regulated or lower (33):
HBB, SNAP25, CSTA, COL15A1, KRT13, CD58, MFAP5, GNA15, CXCL12, IGFBP6, F13A1, POSTN, FAS, MSMB, KRT6A, ALDH1A1, ZNF185, PWP1, ANPEP, IGFBP4, DMXL2, LPAR6, TBX3, TRIB2, FGG,
EMX2, TGM2, SMPDL3A, PITX1, LAMB1, MAL, DLD, NT5E

Gene list: LJP005 SKBR3 3H-CP466722-3.33
